Methyl aminolevulinate (hydrochloride)_NCI-H2122
Homo sapiens, Harmonizome dataset Tahoe Therapeutics Tahoe 100M Perturbation Atlas

Methyl aminolevulinate (hydrochloride) perturbation in NCI-H2122 cell line (Tahoe Therapeutics)

Set type: drug perturbation
Association: gene-drug perturbation associations by differential expression of gene following drug perturbation
Measurement: gene expression by RNA-seq

Increased expression (100):
SLTM, INHBA, PDE4D, SAMD4A, SGIP1, RTN4, EGFR, MMAB, COL6A3, MYH9, ERRFI1, FN1, ELL2, TRIO, ACSL3, CLTC, TXNIP, CD44, STC1, S100A9, DSCAM, ADGRB3, PPP6R3, SRGAP1, TANC2,
KMT2E, HMGA2, RBM25, RUNX1, DPYD, FMNL2, DNAJC5, EIF1, HSD17B12, DST, FAM13A, PEG10, ATP2B1, PRKG1, MAP2K1, HNRNPU, MBNL2, SSBP2, ANXA1, MCTP2, LDHA, ADAM17, THSD4, SUCO, RPS6,
NAMPT, VPS13B, TPR, B2M, PDPK1, COL1A2, ARHGEF12, AHI1, LRP12, RANBP2, CLIP2, CD36, AGO3, AHR, TNRC6B, CTNND1, PTPRJ, CHD1, IQGAP1, TTC3, PKM, MCL1, OXR1, UBE2D3, NUMB,
PHF3, ZFAND6, NALF1, VIM, MYO9A, SCD, MARCHF6, TMEM165, NEDD4L, PDS5B, NKD1, KMT2C, ASCC3, BTG1, ZMIZ1, VMP1, MYCBP2, RPS8, ECPAS, TES, PHLDB2, EEF2, TAF1, ANXA2, GSE1

Decreased expression (100):
- GRB10 (growth factor receptor bound protein 10)
- IGF2 (insulin like growth factor 2)
- MGAT5 (alpha-1,6-mannosylglycoprotein 6-beta-N-acetylglucosaminyltransferase)
- MUC16 (mucin 16, cell surface associated)
- MT2A (metallothionein 2A)
- DLG1 (discs large MAGUK scaffold protein 1)
- FNDC3B (fibronectin type III domain containing 3B)
- ERO1A (endoplasmic reticulum oxidoreductase 1 alpha)
- MAP4K4 (mitogen-activated protein kinase kinase kinase kinase 4)
- MYOF (myoferlin)
- LAMC2 (laminin subunit gamma 2)
- HSP90AA1 (heat shock protein 90 alpha family class A member 1)
- GPCPD1 (glycerophosphocholine phosphodiesterase 1)
- BACE2 (beta-secretase 2)
- KYNU (kynureninase)
- FBF1 (Fas binding factor 1)
- FLNB (filamin B)
- SERPINA1 (serpin family A member 1)
- IGFBP3 (insulin like growth factor binding protein 3)
- SEMA3C (semaphorin 3C)
- BRIP1 (BRCA1 interacting DNA helicase 1)
- SMAD3 (SMAD family member 3)
- SPNS2 (SPNS lysolipid transporter 2, sphingosine-1-phosphate)
- ANKRD36C (ankyrin repeat domain 36C)
- RBM47 (RNA binding motif protein 47)
- ZBTB20 (zinc finger and BTB domain containing 20)
- HSP90B1 (heat shock protein 90 beta family member 1)
- LMO7 (LIM domain 7)
- CEACAM5 (CEA cell adhesion molecule 5)
- EFNA5 (ephrin A5)
- GBE1 (1,4-alpha-glucan branching enzyme 1)
- SVIL (supervillin)
- ATOSA (atos homolog A)
- SQSTM1 (sequestosome 1)
- RNF213 (ring finger protein 213)
- SMURF1 (SMAD specific E3 ubiquitin protein ligase 1)
- SLC7A2 (solute carrier family 7 member 2)
- RAB11FIP1 (RAB11 family interacting protein 1)
- ABHD17C (abhydrolase domain containing 17C, depalmitoylase)
- LIMCH1 (LIM and calponin homology domains 1)
- FOSL2 (FOS like 2, AP-1 transcription factor subunit)
- LOXL2 (lysyl oxidase like 2)
- EZR (ezrin)
- ITGA2 (integrin subunit alpha 2)
- AKAP9 (A-kinase anchoring protein 9)
- JARID2 (jumonji and AT-rich interaction domain containing 2)
- SHB (SH2 domain containing adaptor protein B)
- ITCH (itchy E3 ubiquitin protein ligase)
- PPARD (peroxisome proliferator activated receptor delta)
- ARFGEF1 (ARF guanine nucleotide exchange factor 1)
- KIF13B (kinesin family member 13B)
- GSK3B (glycogen synthase kinase 3 beta)
- ERBIN (erbb2 interacting protein)
- AFF4 (ALF transcription elongation factor 4)
- SAMD9 (sterile alpha motif domain containing 9)
- SPTBN1 (spectrin beta, non-erythrocytic 1)
- AGAP1 (ArfGAP with GTPase domain, ankyrin repeat and PH domain 1)
- TRIP12 (thyroid hormone receptor interactor 12)
- EXOC6B (exocyst complex component 6B)
- HSPA5 (heat shock protein family A (Hsp70) member 5)
- FTL (ferritin light chain)
- ZNF207 (zinc finger protein 207)
- CCND1 (cyclin D1)
- CYP3A5 (cytochrome P450 family 3 subfamily A member 5)
- B4GALT5 (beta-1,4-galactosyltransferase 5)
- HNRNPH1 (heterogeneous nuclear ribonucleoprotein H1)
- MTUS1 (microtubule associated scaffold protein 1)
- RPS16 (ribosomal protein S16)
- ZNF638 (zinc finger protein 638)
- LPP (LIM domain containing preferred translocation partner in lipoma)
- MACC1 (MET transcriptional regulator MACC1)
- MEF2A (myocyte enhancer factor 2A)
- INTS6 (integrator complex subunit 6)
- GCC2 (GRIP and coiled-coil domain containing 2)
- ATP13A3 (ATPase 13A3)
- PITPNC1 (phosphatidylinositol transfer protein cytoplasmic 1)
- LMNA (lamin A/C)
- KDM2A (lysine demethylase 2A)
- RBMS3 (RNA binding motif single stranded interacting protein 3)
- LRBA (LPS responsive beige-like anchor protein)
- C1D (C1D nuclear receptor corepressor)
- SNX9 (sorting nexin 9)
- NR3C1 (nuclear receptor subfamily 3 group C member 1)
- STK4 (serine/threonine kinase 4)
- NUCKS1 (nuclear casein kinase and cyclin dependent kinase substrate 1)
- PICALM (phosphatidylinositol binding clathrin assembly protein)
- KLHL24 (kelch like family member 24)
- TJP1 (tight junction protein 1)
- PML (PML nuclear body scaffold)
- PTPRM (protein tyrosine phosphatase receptor type M)
- MDM2 (MDM2 proto-oncogene)
- EPS8 (EGFR pathway substrate 8, signaling adaptor)
- ARHGAP32 (Rho GTPase activating protein 32)
- MAP3K13 (mitogen-activated protein kinase kinase kinase 13)
- DENND1A (DENN domain containing 1A)
- STAT3 (signal transducer and activator of transcription 3)
- CDK17 (cyclin dependent kinase 17)
- MYO1E (myosin IE)
- DCBLD2 (discoidin, CUB and LCCL domain containing 2)
- CAPN2 (calpain 2)
